Organism: Homo sapiens
Source: Harmonizome dataset Carcinogenome Chemical Perturbation Carcinogenicity Signatures
Set type: small molecule perturbation
Association: gene-small molecule perturbation associations by differential expression of gene following small molecule perturbation
Measurement: gene expression by L1000 assay

Increased expression (1000):
AMDHD2, SYNE2, RPP38, CHMP6, ABCC5, KLHL21, PPARG, ANO1, GFOD1, MAP7, DYNLT3, GNAI1, MAMLD1, ALDOC, LAGE3, AGL, NUDT9, DNAJB2, PLCB3, MCOLN1, GSTZ1, GPER1, CCNF, IL3RA, CASP2,
KCND1, SLC25A20, GFRA3, CT55, CASS4, MINDY1, CXCL2, CLCN2, INTS3, ZNF589, TEC, MTM1, SFTPB, MKLN1, CCL1, FRYL, P4HTM, TSPAN13, WIF1, TPD52L1, PNKP, NR1I3, STAP2, FZD7, NFIL3,
GPATCH3, SLC25A14, ADGRE5, VAV3, QSER1, LOC107985101, CPT1A, RPA4, UGT2B4, SATB1, APBA1, RELB, LGALS14, SLC35A3, SBNO1, PHLPP1, CEP97, RAB21, NR1H2, GABRB2, GNAT2, C2CD2, WDR4, OR10H3, CTPS2,
SPTAN1, PDE2A, TET3, CCDC9, HLA-DMA, SENP2, NXPH3, ACKR1, ZNF516, SLC22A1, HOXA10, ADD1, CETP, UTY, INCENP, APLNR, MNAT1, RXRG, HTR1F, DNMBP, CELA2B, ETS2, TRAIP, TSPO2, ETV1,
SLC35F5, IL1B, ANO3, CYP2C19, AMHR2, TMEM143, CABP5, PGPEP1, MRPL30, COLQ, CTRL, MOK, TMEM8B, DENND2D, LALBA, OR7A17, TRPM2, RASA4B, IL21, ULK1, CYP2C9, PEX12, SLC75A1, TBC1D31, HAO1,
TRANK1, MBOAT7, CHAF1B, LRRTM2, PDE6G, PCMT1, ADGRG3, PSME4, ATP2B1, NHLH1, GALR2, ZFP91, MYO9B, SCT, OAZ2, PRR5, FETUB, OTC, DCUN1D4, HERC6, APOA4, CYP3A4, UBR2, KIF5A, PLCD1,
NOTCH1, MXD1, SLC10A1, SSX2IP, TMEM101, PIK3R5, CASP10, NPFFR1, GPATCH2L, OR2H1, AFF3, CPB1, NFE2, CDH12, CA6, PRH1-TAS2R14, KAZALD1, LUZP4, RBMY1J, RHCE, FASLG, CXCR1, BZW2, PFKL, RDH5,
IFNA7, EVX1, PPP4R3B, MCTP2, CD5, FGF16, ST3GAL5, DNAAF3, CCDC92, LUZP1, OR1G1, TCP11L1, CCNT2, INPP4B, SMR3B, FUT5, KCNH4, OXCT2, DGKQ, CNOT4, NEUROG1, KCNAB3, PRRG3, E2F2, ERN1,
ADM2, AIPL1, UGT2B15, TRPC7, PARP11, ETFDH, NCOA1, DCAF11, SLC9A5, SLC25A2, VGLL4, GPN2, IRF2, BMP8B, POMT2, PDK3, SYNJ1, LTBP1, BPHL, BAG4, KCNJ10, SYN1, ATAD5, SPINT4, EYA3,
CTNNA3, PKLR, DDX52, TTC21B, CNTLN, FOXD2, GUCA1B, PYGM, TAC1, RWDD2B, RNF122, GADD45G, OR2S2, CARMIL1, NCR1, LBP, HLA-DRA, PPP1R13B, HOXC5, DLX6, TLR6, DTNB, ATP2A3, TRHR, DRD5,
SLC66A3, LIM2, CACNA1B, PRMT8, SIPA1L1, DHDDS, APOBEC3F, TTPAL, RPS6KA5, BBS7, APOL5, RFX2, ADAM21, OR3A3, TRIP11, CER1, ALMS1, ENTPD3, VAV2, DRP2, POU6F1, REG1B, RAB40A, PCDHGA10, LILRB5,
TPSD1, IL26, MACO1, LGSN, ZNF75D, MELTF, TAS2R13, PRKCE, CPA2, ZIC4, SH2D2A, HOXA11, CDC37L1, CLDN14, TIAM1, CCT6B, PRKCH, SLC37A4, PLEKHA2, ANGPTL7, TRDMT1, ATAD3A, SHH, PLA2G1B, RASL12,
PRKCQ, CACNG1, NAA11, PGR, DGKG, HTN3, GK, CLPX, CHRM2, GSTA3, ZNF235, P2RY4, TBP, PTBP2, MED31, CWC25, STRN, ZBTB35, SZT2, STK25, PCDHB13, ZNF507, ADAMTS6, SRD5A2, ARHGAP4,
VEGFD, DCPH1, NR3C1, KLRC1, SGCA, ADAMTS7, VRTN, PWP2, GPT, SH2D3C, LGI2, IFT74, FSCN2, ARFGAP2, CCNT1, ERCC4, CPEB3, ACADSB, KLRD1, SNX16, FGF20, ZNF254, IFT56, GNG13, UST,
ZNF835, BLTP3B, ATP7A, SIAH1, OR1A1, EVA1B, TMEM120B, SMARCA2, ZNF839, E2F3, DNAJA4, ART4, FNDC3A, BMP10, SHBG, NT5DC3, VPS13D, LPCAT1, CCDC177, SPTBN5, ZNF548, ATXN7L1, DUX4, ZNF654, ABCB11,
CCS, ANKS1B, AKAP3, YAF2, ABHD8, EPHB2, CYP4F2, ZNF200, CAMK1G, ZBTB6, OR5I1, DLL3, AGO4, IL13, BRD9, LNPEP, MAPK7, NMBR, NECTIN2, AVIL, ASCL3, ADAM30, AIRE, ITGAX, PHKA1,
PLEKHA8, ALX4, OMP, NSD3, NTRK1, AQP6, EMC10, VPS33A, GPR132, PDZRN4, MYO19, NAPG, CEP85, CD5L, NF1, GTF3C5, INSL6, TRPM6, OSGIN2, PKNOX1, PLCB1, PRR36, NECTIN4, DCAF17, PIH1D1,
PRB4, KCNMB4, GABPA, IL9, SH3BP1, RCVRN, ADAM11, CHPF2, LAG3, TNFRSF25, USP5, ZNF180, S1PR2, LHX3, ITIH4, NOTCH2NLB, MLH3, FOXE3, HMGB3, KLF3, EMSY, ZNF552, AMN, PIGA, CRX,
KCNG2, CCDC170, KCNIP2, NPY1R, UBAP1, KIR3DL1, KRTAP2-3, IHH, OR2C1, CRHBP, MED9, WDR25, GABRQ, FAM184A, KRT12, WNT11, GML, PLEKHO2, SH3BP2, VCPIP1, TBXA2R, SRI, TDRKH, PLTP, NCOR2,
ZNF8, AANAT, CALCRL, MAP3K20, SOCS3, C6orf89, BMP6, PFKFB1, CHRM4, G6PC2, THAP3, POU4F2, RHD, SIRT4, CBARP, KIR2DS2, AIFM2, SLC18A1, SEMA6B, DAPK2, NEURL1, P2RX1, CASP9, ACACB, GP6,
GDF5, RDH16, RUNDC3B, TNRC6B, DMTF1, PSMC3IP, BCORL1, IL22RA1, CTNNA2, CHRM5, ZBTB44, KCNV2, CELA2A, SLC52A1, SP4, LGALS13, NSUN3, DOCK5, VAMP4, TRAPPC10, KIAA0040, SEPTIN2, TENT2, RUNX2, BRAF,
BRWD1, SLC8A1, SNTG2, CBL, SMIM8, NPY4R2, RABGEF1, MASP2, SUV39H2, HNRNPUL2, SPATA6L, IRAK4, AOC2, C8G, MMP3, PTP4A3, MFAP3, IL18BP, IQSEC2, CEP41, TRIM25, HECTD4, ZNF764, PLXNA3, TRIM10,
HTR1D, SIGLEC5, COPZ2, VRK1, NPC1L1, DENND4A, LCT, SH3TC2, EMID1, SSX1, CHRNE, ARF5, ABHD6, RAVER2, CFHR3, SLC7A2, COL5A3, PPP4R3A, CHRNA10, ZNF492, SRY, F13B, PLA2G6, PPP3R1, YTHDC2,
TSSK1B, GLRA2, PRSS2, BICRA, CCDC82, HLX, MELK, ACADS, GPR173, DEFB126, PSMB8, PEX16, MMP27, FBXO22, WNT2B, DNASE1L1, TMPRSS5, ZNF358, SPI1, PPFIA1, COLEC10, MAPK8IP3, CDC14A, ADGRB1, MUC7,
GCC1, TTPA, RFX3, EXOC2, HNF4G, APOBEC3C, REEP2, USPL1, PSIP1, ENOX2, SLC22A5, PRKN, DYNC1I1, RC3H2, IL33R, BMP15, DYRK3, DDR1, ATP13A2, PRX, TNN, PPP4R4, PRDM8, RNASE12, C1QTNF1,
ERMAP, TNFSF8, REV3L, CMKLR1, TESPA1, PHF14, BAAT, NKX2-8, ZNF639, ANKRA2, ST7L, CLIC2, RSBN1, AKAP8L, PRDM5, DNAH17, FURIN, UBE4B, NR4A1, GPLD1, PLSCR2, CD244, GBA3, SERF1A, SEMA7A,
EPHB6, FAM193A, ZBTB24, PLP1, ZFC3H1, CDK6, SLCO1C1, AP3B1, SLC5A6, GPR75, PFKFB4, NR6A1, ZNF428, HMGN5, SOCS1, ODF1, CSPG4, ANGPTL3, CCDC134, DCTN4, PTPRT, PRH1, CCL16, DIPK2B, TMPRSS15,
STAT5A, OSBPL7, COQ3, HMCES, SH2D1A, TFF3, GNAT3, ALKBH1, KIF4A, HLCS, CHN1, HCCS, GLP2R, SYN2, PARD6B, RNF43, TEDC2, KDM5A, PNLIPRP1, ZNF510, PAX7, NR1I2, HID1, MC2R, TAS2R4,
ACTC1, ABCB1, SMR3A, GUF1, EBLN2, OVOL1, SLC4A5, SPATA31A3, IKZF4, MYOT, TCF15, UGT8, CSTPP1, SLC6A16, CISH, DLX5, GRIK5, ATAD2B, SCN10A, RNF17, BPY2B, PSMD1, CENPX, UBE2H, GFRA4,
MAGEC3, ESR1, EPB42, FN3K, HS3ST3B1, TAAR2, ASF1A, IL22, KLF15, VPS50, TRMO, IDE, MEP1B, PAQR3, SELENBP1, MAGEA1, KPTN, TSFM, GNB1, KCNA1, RINT1, POU3F3, GNAZ, OR10H2, GAD1,
ZNF3, KIAA0232, FGGY, CASP5, SLC30A10, TRAFD1, ANAPC15, ELAPOR1, MRLN, ATG2A, ZFY, TIMP4, ERBB4, RAB20, HOXB8, JPH3, CHAD, SACS, RIPK1, CYP3A43, ZCWPW1, DOT1L, LINC02854, NEU3, GMEB1,
SPATA2, MGAM2, HEYL, GRM6, ZBTB25, ONECUT1, B3GALT1, AVPR1B, GRK1, SLC9A3, SCRG1, RASGRF1, IKBKG, ASIC4, SIRT6, TFCP2L1, GRIK4, SPATA7, DCAF13, FCAR, COL14A1, GFRA2, DRD2, ZNF197, ENO3,
FGF12, SYTL3, UNC93A, LOC100996750, LPA, CDHR5, LCN1, NUDT19, PRB2, MPIG6B, SCYL2, PLAA, LSM14B, INPP5J, MTMR3, FFAR2, MTNR1B, KCNH1, KCNAB1, AQP1, MED7, MARK3, PLEKHG5, SLC17A1, SEC22A,
NTN3, NPBWR2, SV2C, STC1, PAX4, BATF, AFF4, IFNW1, AKR1C4, PSMD11, CCL24, TNIP2, LMTK1, SMPD3, TENT5A, SPATA17, SAGE1, WDR48, TFDP2, HIP1, DNAH2, PYCR1, PRAMEF13, SAFB, NPFF,
KIF24, CSNK1D, KLC3, OGFOD2, NCOA3, RASA4, TRIM58, ASIC1, ETNPPL, HS6ST1, MYH7B, FAM53B, PCDHB8, GATA1, SPTB, ADGRE2, NEMP1, POLE, ATG2B, SERPINA4, ANGPT4, ACR, VWA1, FPR2, BACE2,
EMD, CCKAR, PTGIR, SLC6A5, CPNE6, GAN, KDM6B, KLRC3, OPRL1, PAGE1, KRT31, VSIG2, AMBRA1, LIPE, APOF, SLC24A4, OR1D4, PDE6A, MIMS2, OR1E1, ATP8B3, BRIP1, CELA3B, NME8, LRRC3,
ZBTB48, GAGE1, MEP1A, MRM1, OR7A10, ZMIZ2, TAAR5, ADAMTS9, PRB3, E4F1, UTF1, ZXDC, NTRK2, SPTLC3, IL4, GCM1, CACNG2, TBC1D17, SLC5A4, NLK, FBXO41, PDE4D, JAK2, ATXN2, GUCY2C,
GJD3, NR5A1, SLC17A7, AGRP, SCN4A, NRG2, STAT5B, TAS2R3, NPHP1, BIN3, RAPGEF1, F8, KISS1, GNRH2, KRTAP5-3, MAGEA11, CRB1, BLMH, TAS2R8, CCDC144A, CTDSP2, PHTF1, MYH13, CABYR, PCNX1,
ZBTB39, CASQ1, SCGN, IFNA21, CNTN5, LRBA, SOX21, TMF1, CYSLTR2, H2AJ, FBXO38, TAF12, ADAM18, NT5M, PTHLH, CETN1, SHANK2, CENPC, IL10, GNA14, ZNF267, CTF1, HAUS6, MEF2B, PIAS2,
MNMIP1, SIGLEC8, RRH, USP19, KRT75, ATXN3L, KRTAP1-3, CPA1, EPN2, ZNF816, TBR1, CNTFR, OR2W1, CYREN, NPIPB6, PF4V1, MATN1, LOC102725023, ZDHHC17, PZP, HPR, UGT2B10, TESK2, RAD54L2, WNT6

Decreased expression (440):
IARS2, COG7, HSD17B11, C2CD5, KDM3A, PCCB, HACD3, POLR2I, PEG10, DSG2, MRPS2, THAP11, RPIA, ZDHHC6, ABL1, CNDP2, NUP85, TIMM9, DNM1L, TRIB3, TNFRSF21, COG2, TARBP1, PPP2R3C, SLC35F2,
NT5DC2, NCK1, ADI1, PCNA, YME1L1, HMGCS1, YARS2, MRPL58, FAIM, CDKN1B, MAPK13, UTP18, TLE1, GDF15, DNAJA3, TBCB, DERA, MRPS7, ZMIZ1, GOLT1B, DDX47, ITGB1BP1, HEATR1, TLCD3A, CDR2L,
TP53BP2, ERC2, PCBD1, TMEM147, GOLGA8A, DHRS7, TOR1A, GNL3, CCNB2, LYRM4, GTPBP8, CTNND1, NVL, EMC7, AKR7A2, GNAS, VAT1, TCEAL9, IFRD2, HRAS, INPP1, COX6B1, LOC124907782, MRPL3, SLC7A5,
ATP5PD, ITGAE, FN1, GNPAT, SPG21, MRTO4, NXT1, TRIAP1, RNF187, TMED3, UQCRC2, PPP2R5E, KARS1, LTA4H, MRPS16, NOX4, ITFG1, CCL20, WDR12, CNIH1, POLR3E, SUCLG2, STAT1, PEPD, MTX2,
HERPUD1, ICE1, APRT, EMC8, PFDN2, DHX30, TOMM20, KRT8, IDH1, UBA2, SAP30BP, PUF60, PLEKHA5, ANKRD27, NTAQ1, NTAN1, HTATSF1, SPAG4, ADSL, RTRAF, MTA1, RPN1, FBXO17, PPRC1, H2AC25,
NARS1, PECR, MRPS35, NACC2, MRPL46, SLC61A1, EEF1E1, AGMAT, PLK1, KCTD12, TNFAIP3, BDH1, ZFAND1, NDUFS4, EIF3CL, ENTR1, PSMD8, RALA, EVI2B, ENOPH1, USP3, NOP10, FBL, CMC2, EIF4EBP3,
AHCY, ADORA2B, TIMM10, COCH, ERCC3, GNA11, PLOD2, NDUFS2, PTCD3, RHCG, BOLA2B, MFF, SERPINE1, CCT4, NT5C, RNASE6, LRPPRC, CNN3, ATP5MC3, ZNF146, GABRE, INTS14, CCDC86, LAP3, ATP6V1D,
BMAL2, UBE3C, MRPS27, SGCE, GLRX, RIC8A, HSPA5, FJX1, ISCU, NOL8, ABCE1, PPP2CA, CAMLG, TTC13, ATIC, RFK, CHMP4B, SHMT2, SNRPE, ERBB2, NME2, B3GNT3, UCK2, MICU2, UQCRH,
ATP6V1G1, MSMO1, RPS27L, PGAM4, SAC3D1, GSDME, TSPAN4, TXNDC5, METTL25B, PTEN, ASRGL1, PLS3, SMURF2, ZNF32, IDI1, SPCS1, NAGPA, OGFOD1, ZNF652, BABAM2, OXA1L, SUMO4, ALDH9A1, METTL9, DEAF1,
ITGAM, RNF220, LYPLA1, RTCA, PLAT, SARS1, CYB5A, NR2F2, CIAO2B, TIMCC, PEG3, CCNG1, TOR1AIP1, KCTD15, FLCN, RPP25, PDF, NIPSNAP1, TUFM, CFAP20, GSAP, UBL3, HSPE1, NXN, NUDT15,
IARS1, DHCR24, ALDH7A1, DENND10, NOL11, PFDN1, ASAP2, VAC14, UAP1L1, SDHAF1, PSENEN, NGRN, TFRC, RGS19, TWF1, KNOP1, ACAA1, RNF167, BTBD2, SEC61G, MRPL33, NSA2, NDUFS1, UQCRFS1, NOP56,
LAMTOR5, FBXL12, PSMA4, BANK1, SPRY2, MDH1, SCFD1, ESF1, HLA-DMB, RPS29, PPP1R26, RBM34, MNDA, RIOX2, NRIP1, GTF2IRD1, NDUFB4, EIF2D, CD53, UQCR10, MOAP1, KRT7, TRIM16, REEP5, EIF3H,
SEPTIN8, PSMC5, XPOT, RPS11, CTDNEP1, KANSL1, FDX1, AVEN, SLC25A13, TMEM258, C1QBP, RPLP2, ETFA, POGLUT2, EVI2A, INTS13, MMS19, HSPA9, NABP2, MAIP1, LLGL2, PDZD2, COA3, CMPK1, NME6,
SHARPIN, EIF3I, CBX4, NETO2, AKR1B1, HIRIP3, RTCB, GMPS, RSAD1, TCFL5, S100A14, MRPL9, ZNF91, MTRR, PTPRM, KRT4, PIEZO1, IMMT, HARS1, CTDSPL, ARL10, POMK, MTX1, RBCK1, KRT23,
TSPAN15, CHIC2, UBE2Q1, SEPHS2, TOMM6, SUSD4, NPIPB5, PAK1IP1, MTHFD1, TULP3, RSL1D1, PSMG2, PPT1, MYBPH, A2M, EPHA2, PCID2, SPATS2, PABPC4, TLR5, NDUFAB1, MRPL24, STON1, AHNAK2, PHLDA3,
MTPAP, SPAG16, TOR4A, SEC11A, OSBPL9, RPL36AL, TRIP4, LOX, CCNB1, TRIM39-RPP21, UROS, RABEPK, ARPC3, TM9SF3, ZZZ3, NUAK2, EIF4B, UTP25, PRPSAP1, KAT2A, S100A4, MRPL15, DNAAF5, DEK, FIS1,
MRPL37, MRPS15, TARS1, CAPRIN2, IMPDH2, CTCF, CKLF-CMTM1, TBC1D8B, BFAR, TRMT112, TRIM44, GID8, RAI14, SINHCAF, ANP32B, NME1, SCRIB, UFC1, ACTG1, TMEM268, BCS1L, RBM39, CD163L1, SOBP, COPG1,
TPT1, GPN1, POLE3, FNTA, CFDP1, MNT, EXD2, FAM216A, STOML2, EIF6, NDUFB1, RNPEP, CCT3, CAMK2N1, CXADR

Set: CRCGN014_HEPG2_24H:A03
UnTrt perturbation at 24 h in HEPG2 (Carcinogenome)
